Organism: Homo sapiens
Source: Harmonizome dataset LINCS L1000 CMAP Chemical Perturbation Consensus Signatures
Set type: small molecule perturbation
Association: gene-small molecule associations by differential expression of gene following small molecule perturbation
Measurement: gene expression by L1000 assay

Increased expression (3):
LILRB2, TRIM29, TCTA

Decreased expression (8):
- POLR2I (RNA polymerase II subunit I)
- NKX2-1 (NK2 homeobox 1)
- COX6B1 (cytochrome c oxidase subunit 6B1)
- CAPNS1 (calpain small subunit 1)
- MLF1 (myeloid leukemia factor 1)
- CYCS (cytochrome c, somatic)
- USP13 (ubiquitin specific peptidase 13)
- UGT2B17 (UDP glucuronosyltransferase family 2 member B17)

Set: BRD-K08720480
